Perturbed factor: Wt1 (DataSet_11_178)
Species: Mus musculus
Database: KnockTF
Method: differential expression after knockdown or knockout of a transcription factor or cofactor; direction is not given

Most changed genes, in the source's order (200):
Or10d1, Ina, Fgf14, Sult1d1, C6, D930048N14Rik, Mrap, Crb1, Nrxn3, Spred2, Nrxn1, Col25a1, Adam18, Nr6a1, Snca, Msx1, Or7a37, Myc, Traf5, Or5p53, Pla2g7, Syt6, Zcchc12, Or4c124, Cryga,
Ctsr, Or8b1d, Itgbl1, Il27, Slc36a1, Hsd3b6, Clec2e, Or52e5, Or11h7, Apobec2, Or7e169, Zfp456, Cldn16, Gzmk, Alyreffm1, Smpx, Prkx, Abca5, Bhmt2, Rpl31, Anapc13, Ust, Slfn8, Keg1, Adarb1,
Oas1g, Sprr2f, Acyp2, Ccl21a, Leap2, Ms4a7, Or12k7, Fiz1, Nrgn, Icam1, Pkd2, Galnt3, Tpm2, Slc13a2, Rtl1, Or6b2, Tpsg1, Or52ac1, Tbx18, Pgr, Alox12e, Tmprss7, Ndufs4, Med25, Gabrb2,
Adarb2, Tssk1, Rbm28, Or51f1, Cpne6, Asb15, Creb3l2, Ndufa8, Dpp10, Sh3bgr, Ramp3, Osbpl5, Lrrc10, Ryr1, Mdk, Or1f12, Pou6f1, Or52h9, Lhcgr, H2-M2, Sox3, Krtap13, Pik3r2, Mrpl23, Actl7a,
Foxa2, Serpina3c, Eif2b5, Or8j3, Tars1, Peg3, Adcyap1, Cdca5, Zfp106, Sh3gl3, Nudt2, Rpgrip1, Atad2, Atp1b2, Pkn2, Cts7, Zfp7, C4bp, Malt1, Emp2, Kdg4, Inpp5d, Tpd52, Gtf2a1, Aqp11,
Rif1, Ndor1, Cul2, Mgst1, Tmem14a, Scyl1, Zfpm2, Or10q1b, Msh4, Tsnaxip1, Slc35d1, Arfip2, Abcc12, Slc25a16, Polr2b, Map3k12, Npr1, Paip1, Nfkb2, Polr2g, Or10am5, Or1p1, Rbbp6, Agpat1, Clic6,
Gng8, Pax6, Or52p1, Aco2, Htr1a, Prkrip1, Dmwd, Psg19, Or52b2, Rfx2, Hoxd10, Slfn2, Hsd17b8, Tlk1, Slc15a3, Ctla4, 1700018B24Rik, Clec4d, Slc5a6, Spata7, Zfp644, 1700010I14Rik, Aldh1l2, Ccl1, Nav1,
Adipor2, Smarce1, Irf1, Gp1bb, Exoc7, Pou3f2, Tshb, Tpmt, Mmp15, Dok1, Pcbd1, Ascl2, Stmn3, Idh3a, 4931414P19Rik, Thumpd1, Or9m1b, Usp10, Riok3, Edem1, Nos3, Zhx3, Son, Ephx1, Helb
